# CPC008 VCAP 6H-BRD-K10846167-10.0

Organism: Homo sapiens
Source: Enrichr library LINCS L1000 Chem Pert
Set type: genes differentially expressed after treatment with a drug or compound
Resource: https://clue.io/

Up-regulated or higher (86):
- NALF2 (NALCN channel auxiliary factor 2)
- GLO1 (glyoxalase I)
- SPAG7 (sperm associated antigen 7)
- IDH3A (isocitrate dehydrogenase (NAD(+)) 3 catalytic subunit alpha)
- HTR5A (5-hydroxytryptamine receptor 5A)
- ITGA2B (integrin subunit alpha 2b)
- CACNA1I (calcium voltage-gated channel subunit alpha1 I)
- LRP3 (LDL receptor related protein 3)
- ATOSB (atos homolog B)
- ADD3 (adducin 3)
- IGFALS (insulin like growth factor binding protein acid labile subunit)
- CDK10 (cyclin dependent kinase 10)
- XBP1 (X-box binding protein 1)
- OPRD1 (opioid receptor delta 1)
- AASS (aminoadipate-semialdehyde synthase)
- PIGF (phosphatidylinositol glycan anchor biosynthesis class F)
- CA4 (carbonic anhydrase 4)
- KAT8 (lysine acetyltransferase 8)
- PID1 (phosphotyrosine interaction domain containing 1)
- TPI1 (triosephosphate isomerase 1)
- MLNR (motilin receptor)
- IL22RA1 (interleukin 22 receptor subunit alpha 1)
- MT1G (metallothionein 1G)
- IGF2R (insulin like growth factor 2 receptor)
- CCND2 (cyclin D2)
- CAPRIN1 (cell cycle associated protein 1)
- P2RY14 (purinergic receptor P2Y14)
- ADH5 (alcohol dehydrogenase 5 (class III), chi polypeptide)
- COPZ2 (coat protein complex I subunit zeta 2)
- APMAP (adipocyte plasma membrane associated protein)
- HUS1 (HUS1 checkpoint clamp component)
- IFI44L (interferon induced protein 44 like)
- PRCP (prolylcarboxypeptidase)
- PPFIBP2 (PPFIB scaffold protein 2)
- HDAC6 (histone deacetylase 6)
- ATP2B1 (ATPase plasma membrane Ca2+ transporting 1)
- DPYSL4 (dihydropyrimidinase like 4)
- C11orf71 (chromosome 11 open reading frame 71)
- MTMR7 (myotubularin related protein 7)
- PTPRC (protein tyrosine phosphatase receptor type C)
- NPAS1 (neuronal PAS domain protein 1)
- NBR1 (NBR1 autophagy cargo receptor)
- NCR3 (natural cytotoxicity triggering receptor 3)
- MAP4K1 (mitogen-activated protein kinase kinase kinase kinase 1)
- PPIA (peptidylprolyl isomerase A)
- CNOT8 (CCR4-NOT transcription complex subunit 8)
- SHTN1 (shootin 1)
- ICA1 (islet cell autoantigen 1)
- P2RY2 (purinergic receptor P2Y2)
- EI24 (EI24 autophagy associated transmembrane protein)
- MEIS3P1 (Meis homeobox 3 pseudogene 1)
- IL16 (interleukin 16)
- NOX4 (NADPH oxidase 4)
- ATP6V0E1 (ATPase H+ transporting V0 subunit e1)
- GTF2E2 (general transcription factor IIE subunit 2)
- ECEL1 (endothelin converting enzyme like 1)
- MAP2K2 (mitogen-activated protein kinase kinase 2)
- WSB1 (WD repeat and SOCS box containing 1)
- DCAF8 (DDB1 and CUL4 associated factor 8)
- DLEC1 (DLEC1 cilia and flagella associated protein)
- CLEC16A (C-type lectin domain containing 16A)
- ASB8 (ankyrin repeat and SOCS box containing 8)
- DHRS7 (dehydrogenase/reductase 7)
- PKIG (cAMP-dependent protein kinase inhibitor gamma)
- CAPN10 (calpain 10)
- ITGA5 (integrin subunit alpha 5)
- CD44 (CD44 molecule (IN blood group))
- LETM1 (leucine zipper and EF-hand containing transmembrane protein 1)
- CCDC59 (coiled-coil domain containing 59)
- ITGB4 (integrin subunit beta 4)
- RBCK1 (RANBP2-type and C3HC4-type zinc finger containing 1)
- FKBP1A (FKBP prolyl isomerase 1A)
- PRKCI (protein kinase C iota)
- UTP14A (UTP14A small subunit processome component)
- NEU2 (neuraminidase 2)
- HLA-DRA (major histocompatibility complex, class II, DR alpha)
- DNAH6 (dynein axonemal heavy chain 6)
- MARF1 (meiosis regulator and mRNA stability factor 1)
- MYO1F (myosin IF)
- ATP5MJ (ATP synthase membrane subunit j)
- DIMT1 (DIM1 rRNA methyltransferase and ribosome maturation factor)
- SRCAP (Snf2 related CREBBP activator protein)
- STUM (stum, mechanosensory transduction mediator homolog)
- TAX1BP1 (Tax1 binding protein 1)
- ESR1 (estrogen receptor 1)
- IGHM (immunoglobulin heavy constant mu)

Down-regulated or lower (81):
- NUP93 (nucleoporin 93)
- SEC61A2 (SEC61 translocon subunit alpha 2)
- DHRS9 (dehydrogenase/reductase 9)
- CD47 (CD47 molecule)
- FKBPL (FKBP prolyl isomerase like)
- EED (embryonic ectoderm development)
- ARHGAP35 (Rho GTPase activating protein 35)
- KAT6A (lysine acetyltransferase 6A)
- ACTL7A (actin like 7A)
- APRT (adenine phosphoribosyltransferase)
- ETHE1 (ETHE1 persulfide dioxygenase)
- ATXN7L1 (ataxin 7 like 1)
- GOLPH3L (golgi phosphoprotein 3 like)
- CRY2 (cryptochrome circadian regulator 2)
- CDC25B (cell division cycle 25B)
- ZNF83 (zinc finger protein 83)
- CDHR1 (cadherin related family member 1)
- ILRUN (inflammation and lipid regulator with UBA-like and NBR1-like domains)
- FASTKD2 (FASTK mitochondrial RNA regulator 2)
- SOX11 (SRY-box transcription factor 11)
- NNT (nicotinamide nucleotide transhydrogenase)
- AQP1 (aquaporin 1 (Colton blood group))
- RFX5 (regulatory factor X5)
- CSNK1G1 (casein kinase 1 gamma 1)
- CHIC2 (cysteine rich hydrophobic domain 2)
- CROCC (ciliary rootlet coiled-coil, rootletin)
- CLINT1 (clathrin interactor 1)
- CADPS (calcium dependent secretion activator)
- PHKB (phosphorylase kinase regulatory subunit beta)
- SPTAN1 (spectrin alpha, non-erythrocytic 1)
- TPD52L2 (TPD52 like 2)
- SMIM8 (small integral membrane protein 8)
- FKBP4 (FKBP prolyl isomerase 4)
- LYRM1 (LYR motif containing 1)
- INPP1 (inositol polyphosphate-1-phosphatase)
- DNAJB4 (DnaJ heat shock protein family (Hsp40) member B4)
- PLXNA1 (plexin A1)
- DFFA (DNA fragmentation factor subunit alpha)
- ADAM23 (ADAM metallopeptidase domain 23)
- SLC3A2 (solute carrier family 3 member 2)
- ALPK3 (alpha kinase 3)
- ASGR2 (asialoglycoprotein receptor 2)
- ANXA9 (annexin A9)
- FBXO11 (F-box protein 11)
- C2 (complement C2)
- ACACB (acetyl-CoA carboxylase beta)
- ELK4 (ETS transcription factor ELK4)
- CASP3 (caspase 3)
- ZNF821 (zinc finger protein 821)
- GOSR2 (golgi SNAP receptor complex member 2)
- F7 (coagulation factor VII)
- WASHC5 (WASH complex subunit 5)
- CDC42 (cell division cycle 42)
- PAK6 (p21 (RAC1) activated kinase 6)
- BRCA2 (BRCA2 DNA repair associated)
- ZNF862 (zinc finger protein 862)
- TMCO1 (transmembrane and coiled-coil domains 1)
- COG7 (component of oligomeric golgi complex 7)
- TIMP2 (TIMP metallopeptidase inhibitor 2)
- RHOV (ras homolog family member V)
- PSMD2 (proteasome 26S subunit ubiquitin receptor, non-ATPase 2)
- ALDH4A1 (aldehyde dehydrogenase 4 family member A1)
- FAM120A (family with sequence similarity 120 member A)
- METRN (meteorin, glial cell differentiation regulator)
- TSR3 (TSR3 ribosome maturation factor)
- BNC2 (basonuclin zinc finger protein 2)
- DCAF13 (DDB1 and CUL4 associated factor 13)
- MISP (mitotic spindle positioning)
- CTNND1 (catenin delta 1)
- CASP6 (caspase 6)
- FERMT2 (FERM domain containing kindlin 2)
- COX11 (cytochrome c oxidase copper chaperone COX11)
- JADE2 (jade family PHD finger 2)
- HGFAC (HGF activator)
- ERG28 (ergosterol biosynthesis 28 homolog)
- SGCB (sarcoglycan beta)
- SCP2 (sterol carrier protein 2)
- BNIP3L (BCL2 interacting protein 3 like)
- YJU2 (YJU2 splicing factor homolog)
- ATP2C1 (ATPase secretory pathway Ca2+ transporting 1)
- CENPN (centromere protein N)
